Organism: Homo sapiens
Source: Enrichr library LINCS L1000 Chem Pert
Set type: genes differentially expressed after treatment with a drug or compound
Resource: https://clue.io/

Up-regulated or higher (45):
- GALR2 (galanin receptor 2)
- FAM131B (family with sequence similarity 131 member B)
- DNAH3 (dynein axonemal heavy chain 3)
- CASP1 (caspase 1)
- RAD9A (RAD9 checkpoint clamp component A)
- CALCRL (calcitonin receptor like receptor)
- ASS1 (argininosuccinate synthase 1)
- GADD45B (growth arrest and DNA damage inducible beta)
- CLTA (clathrin light chain A)
- DOCK6 (dedicator of cytokinesis 6)
- SYNRG (synergin gamma)
- FCER1G (Fc epsilon receptor Ig)
- PGRMC1 (progesterone receptor membrane component 1)
- IFT81 (intraflagellar transport 81)
- PLP1 (proteolipid protein 1)
- NT5DC2 (5'-nucleotidase domain containing 2)
- BRD3OS (BRD3 opposite strand)
- ZXDB (zinc finger X-linked duplicated B)
- ATP6V0C (ATPase H+ transporting V0 subunit c)
- EDA (ectodysplasin A)
- ALPK1 (alpha kinase 1)
- ALDH3A2 (aldehyde dehydrogenase 3 family member A2)
- CNOT4 (CCR4-NOT transcription complex subunit 4)
- KDM3A (lysine demethylase 3A)
- SEC63 (SEC63 protein translocation regulator)
- NALF2 (NALCN channel auxiliary factor 2)
- GHR (growth hormone receptor)
- SLC38A6 (solute carrier family 38 member 6)
- ZWINT (ZW10 interacting kinetochore protein)
- APEH (acylaminoacyl-peptide hydrolase)
- CAPRIN1 (cell cycle associated protein 1)
- CFH (complement factor H)
- PTPRC (protein tyrosine phosphatase receptor type C)
- WASHC3 (WASH complex subunit 3)
- DECR2 (2,4-dienoyl-CoA reductase 2)
- VCL (vinculin)
- ADCYAP1 (adenylate cyclase activating polypeptide 1)
- MAGOHB (mago homolog B, exon junction complex subunit)
- KPNB1 (karyopherin subunit beta 1)
- ZXDC (ZXD family zinc finger C)
- CA14 (carbonic anhydrase 14)
- IGHM (immunoglobulin heavy constant mu)
- PRDM16 (PR/SET domain 16)
- DPM2 (dolichyl-phosphate mannosyltransferase subunit 2, regulatory)
- SRC (SRC proto-oncogene, non-receptor tyrosine kinase)

Down-regulated or lower (25):
ABHD2, ACTL8, ADCY2, APOC4, ASGR1, ASGR2, C6orf62, CCDC81, CD40, CD84, CETN3, CHRNG, COL11A1, CSF2RA, CSNK1G1, EPB41L2, GTSE1, H4C4, HCN2, NPEPL1, PPID, PPP2R5A, SPEN, TUBB6, ZNF821

Set: CPC007 A375 24H-BRD-K16472144-10.0
